Organism: Homo sapiens
Source: Enrichr library L1000 Kinase and GPCR Perturbations
Set type: genes differentially expressed after knockdown, knockout, mutation or overexpression of the named gene
Resource: https://clue.io/

Up-regulated or higher (300):
APBA3, FLJ13224, AGBL3, CARTPT, VPS50, ZNF236, PSMA2, PDE7B, IL10RB, PDPR, OPRM1, ITFG1, LHX3, PPID, APBB3, TUBA8, PPIP5K2, CNN1, HES1, MYOZ2, GNPTAB, GFRA3, AQR, TMEM120B, LOC79015,
DCLK1, NIPBL, ZNF276, TULP1, DTWD1, OR2B6, ZNF780B, ST8SIA4, P2RY1, GUCY2F, NSUN7, TTC21B, ERV3-2, PVT1, RAP2B, FAM76A, IFNA8, IL12RB1, LOC100127886, ZNF362, EFNA2, HEATR1, CCDC70, POLR1F, ZSCAN5A,
HDAC2, MROH9, IGKV4-1, ZNF480, DROSHA, LRIG2, ZSWIM1, STT3A, EGLN3, SLC18A3, PTTG2, ZNF384, RMDN3, MSH4, TLL1, RORB, MC3R, SSTR2, DNASE2B, RRP12, HRH4, FSHB, SIK3, ZNF674, HTR7P1,
CCDC92, ACOXL, MUSK, KRT33A, TRPM1, PNLIPRP2, CLCA3P, HCG4B, FES, DRC3, CDKL5, RPS5, TNNI3, COPS7A, ADAMTSL2, MS4A2, LAMB4, CCR7, TTLL7, MANBA, ODAM, ATP6V0A2, COPG1, RAB40AL, FCGR1A,
TIE1, FECH, SLC4A10, CLDN6, ANKRD36BP2, SREBF2, TAAR2, BMP15, PAGE4, GPR88, KRTAP9-9, HLA-DQB2, OR2J2, INVS, GCM2, SLC9A7, PF4V1, PLA2G6, NGDN, AQP5, DAPK2, ANO10, RBM26, MFSD11, LOC100272228,
PARVB, SLC30A4, PLEK2, EZH1, OR7E87P, TRPM8, COL4A1, BPESC1, TECTA, DESI2, ZNF132, STEAP1, ESD, DIAPH3, OR2W1, HSP90B1, WWC1, CHST4, FAM13C, CEP41, ADGRV1, FAM224A, ZNF157, SP3P, MCF2L2,
MTOR, MECR, REC8, ZNF211, PDCD11, HCRT, PCYT1A, MGC13053, HUS1, AMELX, VDAC1, ABCB11, EMC6, ZNF695, KLHL7, EXOC6B, HNRNPA3P1, STXBP5L, HES2, TLX2, ITGB6, SPAST, KLHL36, RPS14, TAPT1,
PLEKHH3, METTL16, CDK19, YBX3, TALDO1, DDI2, RFC1, LENEP, CER1, FBXO4, TDRKH, FCGR1BP, OR3A2, KIR3DX1, NPY6RP, GSK3A, AP4M1, PTENP1, PPM1H, MAP6D1, THTPA, TRAPPC11, ZNF80, GNAT3, KCNK13,
CASP9, IFNA1, TRPC5, PRO2012, EXOSC1, SLC6A11, ATXN3L, KIAA0087, LOC100131298, OR6A2, GIPR, SP2, DELEC1, ZBTB48, PPIEL, ADRB2, PTPRB, RAB9BP1, MAK16, NAGA, UTF1, KRT9, AAK1, TEX28, BZW2,
CEP72, KLHL22, CKAP4, HIGD1B, SNCAIP, MED14, PDE10A, PCDH11X, CBR3, ITGB1, KNL1, IL2, PTCH2, CPLX2, SCN3B, KIF5A, CDC16, MTUS2, POLR3G, USP53, PTCD1, OPTN, AGO2, TRAF6, MRPL41,
MGC4859, ARHGAP44, NHLH2, SAMHD1, LBX1, IFT140, RARS2, EFHC2, ACHE, C1orf115, PI4KA, RASGRP3, KSR1, SNED1, SPATA1, CSTA, GJA9, PHTF1, EVI5, ZNF41, ZCCHC4, CEP164, PRY, PNMA2, DBP,
SLC45A2, GH1, ZNF81, SEMG1, ATXN8OS, POU1F1, H4C11, COL3A1, SYCE1L, UTP14C, DYSF, GPX5, PCDHB17P, AP4E1, ZFX, RBM19, ACO2, MFAP3, H4C7, NOL9, PCDHA5, TBL3, MRPS30, ZFTRAF1, RBM12B-AS1

Down-regulated or lower (300):
ABCB6, ABR, ACADVL, ADAM11, ADARB1, ADCYAP1, ADGRB3, ADGRL1, AFDN, AFM, AGAP2, AKAP13, ALG12, ALG8, ALPK3, ANKRD12, ANKS1A, AP3B1, APOE, ARIH2, ARMCX4, ARTN, ASAH1, ASB13, ASCL1,
ATOSB, ATRNL1, ATXN2L, AURKC, B3GALT4, BAHD1, BLMH, BLOC1S1, BRPF1, C1orf21, C1QTNF1, C9, CALML3, CASR, CCDC177, CCDC25, CCDC40, CCKAR, CCNC, CCNP, CD72, CEBPE, CEP162, CERS6, CHD5,
CHRNE, CILP, CIRSR, CKS2, CLDN14, CLIP3, CLOCK, CMKLR1, CNOT4, COL11A2, COLEC10, CPN1, CRCP, CRX, CRYBB2P1, CRYGA, CTNNB1, CXCR1, CYP2C8, CYP4A22, CYTH2, DBN1, DERL1, DIP2A, DMWD,
DNAJA4, DSTNP2, DVL1, EDA2R, EFNB3, EIF2B5, EPN1, ERI3, FABP2, FAM131A, FAM131B, FBXW12, FER1L4, FGF5, FNBP1L, FOXN1, FUCA1, FUT5, FZD9, GABARAPL3, GAP43, GAPVD1, GFRA1, GLRX2, GMEB2,
GML, GNAT1, GNGT1, GNL2, GP6, GPR107, GPR12, GPR17, GPR85, GTF2H2B, GTF2H3, GUCA1A, GUCA1B, H2AZ1, H2BC15, H2BC21, H3C1, H4C1, HAND2-AS1, HAUS2, HBEGF, HCG9, HDLBP, HNRNPL, HPCAL1,
HTR6, IFNA10, IL17RC, INE1, INTS6, ITGA2, ITM2B, IZUMO4, KCNAB3, KCNJ1, KCNJ4, KIAA0040, KIF1C, KIF25, KLF8, KRT37, KRTAP5-9, LARGE1, LCN1, LGI2, LINC00342, LINC00652, LINC01565, LPAR3, MAP3K10,
MAP4K3, MAPKAPK3, MATCAP2, MBNL2, MC5R, MED4, MERTK, MICALL2, MICB, MINK1, MLXIP, MMP15, MMP16, MNAT1, MRC2, MROH7, MRPS10, MSC, MSX2, MTRF1L, MUC2, MYL6, MYO1B, NAA60, NCKAP1L,
NCR2, NDRG3, NECTIN2, NELL1, NISCH, NKX3-2, NPAS1, NRGN, NRSN2, NSG2, NSUN6, NTM, NUDT7, NUP88, OR2S2, PAK5, PAX5, PCDHB1, PCDHGB5, PDE3B, PDE5A, PDGFB, PDK1, PDSS2, PHF3,
PIGP, PKD1, PKDREJ, PLEKHA5, PLEKHM1, PLG, PLK3, PNPO, POFUT1, POFUT2, POLG, POU4F2, PPIL6, PPP1R2C, PPP4C, PRND, PRR14, PSMC3IP, PURG, PYGM, RAD9A, RBM28, RBP3, RCC1, RFPL1S,
RFX5, RGP1, RGR, RNF17, ROM1, RUVBL1, SAYSD1, SCAF11, SCIN, SH3BP1, SHOX, SLC20A2, SLC34A1, SLC35C1, SLC39A1, SLC39A9, SLC5A6, SLC7A7, SLC9A3, SMARCB1, SMG5, SORBS3, SOX11, SPIN1, SPP2,
SPTLC3, SQSTM1, SRSF11, ST6GALNAC2, STYXL1, SYN2, SYNGR4, SYTL2, TAB2, TAS2R3, TBC1D29P, TBCD, TERF2IP, TES, TFDP2, TFDP3, TIMM23, TIMP3, TINAGL1, TMEM123, TMEM208, TNFAIP1, TNP1, TNPO2, TOR1A,
TP53BP2, TRIM15, TRIM3, TSSK1B, TUBB7P, TUBG1, UBN1, UBQLN4, UMOD, UQCRC1, USP11, USP4, VDAC3, VPS54, WDR62, WDR76, YBX2, YES1, ZFP30, ZMYND10, ZNF385D, ZNF609, ZNF778, ZSCAN18, ZXDB

Gene list: MKNK1 knockdown 96h HCC515
